Set: Bexarotene_COLO 205
Species: Homo sapiens
Database: Harmonizome dataset Tahoe Therapeutics Tahoe 100M Perturbation Atlas
Description: Bexarotene perturbation in COLO 205 cell line (Tahoe Therapeutics)
Set type: drug perturbation
Association: gene-drug perturbation associations by differential expression of gene following drug perturbation
Measurement: gene expression by RNA-seq

Increased expression (100):
- SCD (stearoyl-CoA desaturase)
- ABCA1 (ATP binding cassette subfamily A member 1)
- ACSL3 (acyl-CoA synthetase long chain family member 3)
- FNDC3B (fibronectin type III domain containing 3B)
- PLIN2 (perilipin 2)
- B4GALT5 (beta-1,4-galactosyltransferase 5)
- ERBIN (erbb2 interacting protein)
- CYP3A5 (cytochrome P450 family 3 subfamily A member 5)
- SSH2 (slingshot protein phosphatase 2)
- PTGR1 (prostaglandin reductase 1)
- NFAT5 (nuclear factor of activated T cells 5)
- ZMYND8 (zinc finger MYND-type containing 8)
- ABCG1 (ATP binding cassette subfamily G member 1)
- GBE1 (1,4-alpha-glucan branching enzyme 1)
- ATP10B (ATPase phospholipid transporting 10B (putative))
- DSCAM (DS cell adhesion molecule)
- STK39 (serine/threonine kinase 39)
- DENND4C (DENN domain containing 4C)
- LRCH1 (leucine rich repeats and calponin homology domain containing 1)
- RNF149 (ring finger protein 149)
- ACACA (acetyl-CoA carboxylase alpha)
- SPATA13 (spermatogenesis associated 13)
- RAD51B (RAD51 paralog B)
- TMPRSS4 (transmembrane serine protease 4)
- GAREM1 (GRB2 associated regulator of MAPK1 subtype 1)
- KIF16B (kinesin family member 16B)
- ERMP1 (endoplasmic reticulum metallopeptidase 1)
- ZNF292 (zinc finger protein 292)
- EPB41L1 (erythrocyte membrane protein band 4.1 like 1)
- PCED1B (PC-esterase domain containing 1B)
- PADI1 (peptidyl arginine deiminase 1)
- FNIP1 (folliculin interacting protein 1)
- CPEB4 (cytoplasmic polyadenylation element binding protein 4)
- MYZAP (myocardial zonula adherens protein)
- TMEM135 (transmembrane protein 135)
- DAPK2 (death associated protein kinase 2)
- PTBP3 (polypyrimidine tract binding protein 3)
- ZBTB20 (zinc finger and BTB domain containing 20)
- PARP4 (poly(ADP-ribose) polymerase family member 4)
- RALGPS2 (Ral GEF with PH domain and SH3 binding motif 2)
- PRELID2 (PRELI domain containing 2)
- PTPN12 (protein tyrosine phosphatase non-receptor type 12)
- SPATA6L (spermatogenesis associated 6 like)
- B3GNT5 (UDP-GlcNAc:betaGal beta-1,3-N-acetylglucosaminyltransferase 5)
- PCK1 (phosphoenolpyruvate carboxykinase 1)
- LIMA1 (LIM domain and actin binding 1)
- ALPK1 (alpha kinase 1)
- BRWD3 (bromodomain and WD repeat domain containing 3)
- FAM13A (family with sequence similarity 13 member A)
- TAOK3 (TAO kinase 3)
- SLK (STE20 like kinase)
- AKAP13 (A-kinase anchoring protein 13)
- CDKN2A (cyclin dependent kinase inhibitor 2A)
- SREBF1 (sterol regulatory element binding transcription factor 1)
- MINDY2 (MINDY lysine 48 deubiquitinase 2)
- MAML2 (mastermind like transcriptional coactivator 2)
- ACSL5 (acyl-CoA synthetase long chain family member 5)
- CD46 (CD46 molecule)
- SAMD4A (sterile alpha motif domain containing 4A)
- ZDHHC20 (zDHHC palmitoyltransferase 20)
- SAMD12 (sterile alpha motif domain containing 12)
- SPATS2L (spermatogenesis associated serine rich 2 like)
- NPEPPS (aminopeptidase puromycin sensitive)
- SERPINB1 (serpin family B member 1)
- ITGB6 (integrin subunit beta 6)
- FOXO1 (forkhead box O1)
- MBOAT2 (membrane bound glycerophospholipid O-acyltransferase 2)
- PLEKHA1 (pleckstrin homology domain containing A1)
- IFNGR1 (interferon gamma receptor 1)
- TSC22D2 (TSC22 domain family member 2)
- NT5C2 (5'-nucleotidase, cytosolic II)
- PTK2 (protein tyrosine kinase 2)
- SREBF2 (sterol regulatory element binding transcription factor 2)
- GPCPD1 (glycerophosphocholine phosphodiesterase 1)
- CAB39 (calcium binding protein 39)
- PIAS1 (protein inhibitor of activated STAT 1)
- ERRFI1 (ERBB receptor feedback inhibitor 1)
- ACSL1 (acyl-CoA synthetase long chain family member 1)
- HOOK3 (hook microtubule tethering protein 3)
- PRSS12 (serine protease 12)
- CCDC146 (coiled-coil domain containing 146)
- DGKH (diacylglycerol kinase eta)
- ABCC3 (ATP binding cassette subfamily C member 3)
- SCARB1 (scavenger receptor class B member 1)
- ARRDC3 (arrestin domain containing 3)
- CTTNBP2NL (CTTNBP2 N-terminal like)
- STAMBPL1 (STAM binding protein like 1)
- BIRC3 (baculoviral IAP repeat containing 3)
- ESYT2 (extended synaptotagmin 2)
- TJP2 (tight junction protein 2)
- ACSS2 (acyl-CoA synthetase short chain family member 2)
- CCDC14 (coiled-coil domain containing 14)
- OARD1 (O-acyl-ADP-ribose deacylase 1)
- UTY (ubiquitously transcribed tetratricopeptide repeat containing, Y-linked)
- GCNT3 (glucosaminyl (N-acetyl) transferase 3, mucin type)
- INPP4B (inositol polyphosphate-4-phosphatase type II B)
- PBX4 (PBX homeobox 4)
- ARHGEF38 (Rho guanine nucleotide exchange factor 38)
- UACA (uveal autoantigen with coiled-coil domains and ankyrin repeats)
- ATP2B4 (ATPase plasma membrane Ca2+ transporting 4)

Decreased expression (100):
- HSPA5 (heat shock protein family A (Hsp70) member 5)
- HSP90B1 (heat shock protein 90 beta family member 1)
- TPT1 (tumor protein, translationally-controlled 1)
- UBC (ubiquitin C)
- LMO7 (LIM domain 7)
- GAPDH (glyceraldehyde-3-phosphate dehydrogenase)
- B2M (beta-2-microglobulin)
- LCN2 (lipocalin 2)
- PKM (pyruvate kinase M1/2)
- STAT1 (signal transducer and activator of transcription 1)
- RUNX1 (RUNX family transcription factor 1)
- P4HB (prolyl 4-hydroxylase subunit beta)
- PTMA (prothymosin alpha)
- ANXA2 (annexin A2)
- RNF213 (ring finger protein 213)
- EZR (ezrin)
- IFI6 (interferon alpha inducible protein 6)
- SPTBN1 (spectrin beta, non-erythrocytic 1)
- MX1 (MX dynamin like GTPase 1)
- RRBP1 (ribosome binding protein 1)
- CALR (calreticulin)
- JUN (Jun proto-oncogene, AP-1 transcription factor subunit)
- PERP (p53 apoptosis effector related to PMP22)
- ACTN4 (actinin alpha 4)
- AHNAK (AHNAK nucleoprotein)
- SLC12A2 (solute carrier family 12 member 2)
- HLA-B (major histocompatibility complex, class I, B)
- PDIA3 (protein disulfide isomerase family A member 3)
- C6orf132 (chromosome 6 open reading frame 132)
- IRF1 (interferon regulatory factor 1)
- MYO1E (myosin IE)
- PARP14 (poly(ADP-ribose) polymerase family member 14)
- GCLC (glutamate-cysteine ligase catalytic subunit)
- ENO1 (enolase 1)
- MX2 (MX dynamin like GTPase 2)
- RIGI (RNA sensor RIG-I)
- GMDS (GDP-mannose 4,6-dehydratase)
- EPHB2 (EPH receptor B2)
- RPL23 (ribosomal protein L23)
- CHST11 (carbohydrate sulfotransferase 11)
- TMSB10 (thymosin beta 10)
- DNAJC3 (DnaJ heat shock protein family (Hsp40) member C3)
- RPS6 (ribosomal protein S6)
- ATP11A (ATPase phospholipid transporting 11A)
- LOC112694756 (uncharaterized LOC112694756)
- PABPC1 (poly(A) binding protein cytoplasmic 1)
- ACTG1 (actin gamma 1)
- GFPT1 (glutamine--fructose-6-phosphate transaminase 1)
- IFI27 (interferon alpha inducible protein 27)
- VCL (vinculin)
- HLA-C (major histocompatibility complex, class I, C)
- EPSTI1 (epithelial stromal interaction 1)
- PDIA4 (protein disulfide isomerase family A member 4)
- EGR1 (early growth response 1)
- CANX (calnexin)
- DSPP (dentin sialophosphoprotein)
- SP100 (SP100 nuclear body protein)
- RPS8 (ribosomal protein S8)
- LOC102724023 (glutamine amidotransferase class 1 domain containing 3B)
- GPRC5A (G protein-coupled receptor class C group 5 member A)
- IRS2 (insulin receptor substrate 2)
- EFNB2 (ephrin B2)
- MORF4L2 (mortality factor 4 like 2)
- EPCAM (epithelial cell adhesion molecule)
- CALU (calumenin)
- S100A10 (S100 calcium binding protein A10)
- HLA-E (major histocompatibility complex, class I, E)
- HDAC4 (histone deacetylase 4)
- POTEF (POTE ankyrin domain family member F)
- TJP1 (tight junction protein 1)
- DDX5 (DEAD-box helicase 5)
- PLSCR1 (phospholipid scramblase 1)
- EIF2AK2 (eukaryotic translation initiation factor 2 alpha kinase 2)
- RNF43 (ring finger protein 43)
- RHOBTB3 (Rho related BTB domain containing 3)
- POLR2A (RNA polymerase II subunit A)
- MSI2 (musashi RNA binding protein 2)
- TXNIP (thioredoxin interacting protein)
- NDRG1 (N-myc downstream regulated 1)
- NCKAP5 (NCK associated protein 5)
- MUC13 (mucin 13, cell surface associated)
- ZNRF3 (zinc and ring finger 3)
- ARL6IP1 (ARL6 interacting reticulophagy regulator 1)
- HNRNPA2B1 (heterogeneous nuclear ribonucleoprotein A2/B1)
- TNFRSF10B (TNF receptor superfamily member 10b)
- IFIT3 (interferon induced protein with tetratricopeptide repeats 3)
- RPL7L1 (ribosomal protein L7 like 1)
- RPL35A (ribosomal protein L35a)
- PCBP2 (poly(rC) binding protein 2)
- EIF1 (eukaryotic translation initiation factor 1)
- RPS27A (ribosomal protein S27a)
- FTL (ferritin light chain)
- RPLP1 (ribosomal protein lateral stalk subunit P1)
- EXT1 (exostosin glycosyltransferase 1)
- RPL34 (ribosomal protein L34)
- AHI1 (Abelson helper integration site 1)
- MACF1 (microtubule actin crosslinking factor 1)
- TPM4 (tropomyosin 4)
- FOXP1 (forkhead box P1)
- ITGA6 (integrin subunit alpha 6)
